Organism: Homo sapiens
Source: Harmonizome dataset Tahoe Therapeutics Tahoe 100M Perturbation Atlas
Set type: drug perturbation
Association: gene-drug perturbation associations by differential expression of gene following drug perturbation
Measurement: gene expression by RNA-seq

Increased expression (100):
HSP90AB1 RPS6 CENPF NPM1 ITPR2 VIM TOP2A ENO1 SET HSP90AA1 RPS12 OXR1 RPS3 AKAP9 HSPD1 RPS8 RPL23 HNRNPA1 RPS19 MKI67 CEMIP2 RPL21 PROX1 RPLP2 CD46
POTEF SEMA3A DSPP KTN1 YBX1 RPL10A PCM1 TXNIP LDHA RPL7 LOC102724023 PTPN14 SYT1 RPS27 CBX3 RPL37A HNRNPDL TUBA1B RASSF6 MACC1 RPS14 MT2A RPL26 FOXP1 PFN1
TPX2 CKAP2 PRAG1 TGFBR2 SFPQ EEF1G CALM2 SMC4 RPL31 ASPM PPFIBP1 FTL RPL12 KIF5B MAN1A1 SREK1 RPL11 RPS4X RPL18 TMF1 DST RPS13 RPLP1 PABPC1 RPL19
PNN SERBP1 RPS2 RPS17 CEP57 ANP32B BCLAF1 RPL36A PLIN2 UACA CDC42BPA TPI1 PPIG SRSF11 RPL9 SRRM2 SGO2 PHLDA1 MSN RACK1 RPL3 SCAF11 LDHB SMC1A SOX4

Decreased expression (100):
VCL ROBO2 NAV2 INTS6 AHNAK CDH13 SLC5A3 TPT1 PTPRN2 NKD1 HSPA5 SDK1 CCND1 ANKRD10 ASPH ANO1 FRMD5 ANXA2 PLEC DCBLD2 SLC2A1 HDAC4 KRT8 BACE2 ACTN4
ATXN1 TRMT11 GMDS HNRNPA2B1 NUFIP2 PDE4D IGF1R GNB1 VOPP1 DDX5 RALY UBAP2 OSBPL3 SLC2A3 NPAS2 POLR2A FUS LPP TAS2R14 TFRC RABGEF1 AGAP1 HSPA8 CHST11 ADGRL2
EZR H1-0 CDK13 CDKAL1 KLF5 MARCHF6 CDK6 FMNL2 CUX1 RCOR1 RBM39 DDX17 HSPH1 COG5 YWHAE FLNB SKAP1 PPP6R3 TNIK ACTG1 OGT SLC38A2 SLC16A3 PDLIM5 PRRC2B
MYO1D MYOF SENP5 VTI1A PRKCA RPS24 JMJD1C NDRG1 WWOX HPCAL1 RAD51B GLG1 CSTF3 FLNA SPDYA TCF12 ARHGAP32 MSI2 LRMDA LARP4B PTPRJ NHSL1 GTF2IRD1 ZCCHC7 FUT8

Gene list: Loperamide (hydrochloride)_SW480
Loperamide (hydrochloride) perturbation in SW480 cell line (Tahoe Therapeutics)
